Gene set: CRCGN014_HEPG2_3H:I19
Species: Homo sapiens
Database: Harmonizome dataset Carcinogenome Chemical Perturbation Carcinogenicity Signatures
Description: dimethylformamide 42.6 um perturbation at 3 h in HEPG2 (Carcinogenome)
Set type: small molecule perturbation
Association: gene-small molecule perturbation associations by differential expression of gene following small molecule perturbation
Measurement: gene expression by L1000 assay

Increased expression (242):
PEX11A, CYCS, MAP7, GPER1, E2F2, RPL39L, ADGRE5, KLHL21, INPP4B, ADRB2, NR3C1, MYLK, FAM20B, CRK, HERC6, GSTZ1, VGLL4, HPRT1, FIS1, PPP1R13B, SRC, MLLT11, MATN2, MAMLD1, RRS1,
PRKCH, NENF, SELE, SLC39A4, CCDC92, DENND10, DDX10, SLC25A13, DENND5B, DRD4, QPCTL, SLC25A46, SYTL2, LGALS1, NLRP4, PDZRN3, HSPB2, DIPK1A, CCL23, COL16A1, SEMG2, UGT2B17, PDE6A, EVL, GRTP1,
ADAMTS1, GRK4, NDUFB7, PLS1, CBR1, TUBAL3, IGF1R, SATB1, BTG1, ANKRD40CL, ATP1B3, UGT2B15, RAB32, FBXO17, H2AP, ITGA7, PPP4R4, OSR2, FOXD2, PYY, CDC20, WNT1, TM4SF20, CLCN2, OGN,
BBIP1, ZG16, RAMP3, DUSP21, SDHB, LGSN, NT5M, SLC26A3, HHLA2, RNASE12, CEBPD, NUDT18, HSD17B14, CACNA1H, STK10, SLC9A3, SMG1, ATP7B, ZNF556, RELB, APOBEC3C, FGF8, HOXB8, SSH1, LDHB,
FAM117A, MLANA, CCNF, ABCC2, FCHO1, FLCN, ADAM18, SSX5, PMEL, LOC124900193, ADRA2A, CHRFAM7A, PTTG1, SRPK3, ARMCX1, CD7, BMP3, SEMG1, FHL5, GNL2, TULP2, FOXRED2, ALCAM, ZIC4, CYP2R1,
MROH7, TAC4, MEOX1, GOLGA8N, PTGS2, CEP97, RMDN1, GUCA2B, KIF14, KATNA1, CCT6B, SLC44A1, HS6ST1, TFAP2B, SHH, ARC, PGAM4, LRRC8E, SAP30L, DYRK3, SH3TC2, NAALADL1, MMP1, GFI1, ISG15,
BUB1B-PAK6, GPR25, CNRIP1, PPP1CC, CHRNE, MS4A12, RDH5, RPS6KA6, TIMM50, PAFAH2, DUSP28, PRND, MTDH, MMP23B, POU6F2, POU3F3, NDOR1, PAFAH1B2, VIPR2, SMPD3, COL19A1, MYO1A, S100G, PDCD4, PHOX2A,
EXOSC4, PIGZ, OAT, GJA4, DOT1L, NPIPA6, KIF3A, TSKS, RORB, SLC17A4, RFX1, PLSCR2, FBXO24, MISP, LFNG, LRPAP1, GAS1, LDHAL6B, AHCY, TGIF2, CHST5, CPPED1, ADAMTSL2, CPAMD8, RERGL,
AEBP1, CCL15, HDAC9, ONECUT2, KIFBP, SLC10A2, ARID5B, PDE11A, LAMTOR2, COL4A6, TANC2, CCNH, SLIRP, BICRAL, AKT2, S1PR5, DPM1, INSL5, CCNA1, PCYOX1, MYEF2, ELAVL1, ZNF280B, AP2A2, METTL16,
ASB9, RPL36AL, AQP8, PRM2, MCUR1, BEST2, ACE2, MORC1, DVL2, MEPCE, SOCS4, PRLH, PLXDC1, TGM4, LCT, ADRA1B, CCDC70

Decreased expression (107):
ZNF586 MRPS2 CNDP2 PCNA TARBP1 SLC35F2 ZMIZ1 OXA1L TSEN2 FASTKD5 RFC2 ST6GALNAC2 DNAJA3 LOC124907782 TLCD3A FAIM PKIG MAPK13 DYNLT3 NRIP1 CCDC86 ZNF761 UNC13B TLR4 ITFG1
FANCG PRB3 DCK HAT1 FAM174B PLBD1 GIGYF2 HSPBAP1 POLA1 WDR77 CRISP3 UBAP1 DNAH7 YIPF6 FERRY3 ATP6V1D CLDN10 EGF HMOX1 CNN2 PPP4R1 SNCAIP SYNE2 NGRN KRT18
NBEAL2 SUV39H1 DBR1 WNT5A AURKB NQO2 SPTBN2 CENPB STATH NSFL1C RRP9 PRH1 NXT1 NFKBIE FOXO4 MOSPD1 CYP26A1 PTPN6 MARCHF3 RNF123 FRY TP53BP1 SH3GL1 PIH1D1 ZNF552
PIK3R4 BLNK ADIPOR1 LAPTM4A BCL7B BLMH PKIA CD46 YIPF1 CRIPTO3 LOC122539214 PPP1R11 ZRSR2 RNF167 BAZ1B F3 PPP1R26 RGL2 GYPC ALDOC PANK2 DZANK1 GSAP SLC12A8 S100A12
CHI3L1 PPL MTHFD1 SNRPB TMEM268 CETN2 RHBDF1
